TAP2
Homo sapiens, Enrichr library LINCS L1000 CRISPR KO Consensus Sigs

Set type: genes differentially expressed after knockdown, knockout, mutation or overexpression of the named gene
Resource: https://maayanlab.cloud/sigcom-lincs/#/Download

Up-regulated or higher (245):
ADAMDEC1, AHSP, AKT3, ALCAM, ALOX5AP, ANO10, ANXA1, ANXA3, AREG, ARHGAP15, ARMCX1, ARMCX2, ATF3, BAMBI, BCL2A1, BEX4, BHLHE41, BIRC3, BMP7, BTG2, BTG3, C3, C5AR1, CA2, CAPG,
CCL20, CCL5, CCR7, CD200, CD27, CD3D, CD48, CD53, CD59, CD69, CD74, CD86, CDH2, CDH6, CFB, CHI3L1, CHI3L2, CHL1, CLDN8, CLIC5, CMPK1, CNIH1, CNIH3, CSF2RB, CTSB,
CTSS, CXCL1, CXCL12, CXCL5, CXCL6, CXCL8, CYP1B1, DEPTOR, DLK1, DNAJB1, DOK5, DUSP2, EGR3, EMX2, EREG, ESR1, FABP4, FAM171A1, FCER1A, FCN1, FHIT, FOSL2, FXYD5, FYB1, FZD1,
FZD6, GABRP, GAS1, GBP1, GDF15, GMPR, GPC4, GPD1L, GPR137B, GPR183, GPX7, GSAP, GYPC, HBD, HBEGF, HCLS1, HERC6, HTATIP2, HTRA1, ICAM2, ICOS, IER3, IFI16, IFI27, IFRD1,
IKBKE, IL15, IL32, INHBA, ISG20, ITGA4, ITGB2, ITGB3, ITK, JCHAIN, JMJD6, KRT7, LBH, LCK, LCN2, LMCD1, LPL, LRIG1, LSM5, LTF, LXN, LY75, LY96, LYPD1, LYZ,
M6PR, MAL, MDK, MFAP5, MMP7, MMP8, MMP9, MSLN, MSRB2, MT1E, MT1F, MT1G, MT1H, MT1HL1, MT1M, MT1X, MT2A, MVP, MX1, MYB, MYBPC1, NEBL, NEDD9, NEU1, NGRN,
NMI, NNMT, NQO1, NR4A2, NRIP3, NSG1, NXT1, OPTN, OXTR, PADI2, PCM1, PDE4B, PDZK1IP1, PHLDA2, PIP4K2A, PITPNC1, PLAC8, PLAT, PLAUR, PLCB1, PLEK, PLGRKT, PLP1, POSTN, PPIF,
PPP1R15A, PRKCA, PRKCQ, PRKD1, PRUNE2, PSMB9, PTDSS1, PTPRM, PTX3, PUF60, RARRES1, RBP1, RCN1, RGCC, RGS1, RGS10, RIPK2, RNF144A, RUVBL1, SAMSN1, SCG5, SCGB2A1, SCGB2A2, SELL, SERPINA1,
SFRP1, SLC1A1, SLC22A4, SLC35A3, SLC4A1, SLC4A4, SLC5A6, SNCA, SOAT1, SOX11, SP100, SP110, SRGN, SRPX, STAT1, STK17A, STUB1, SVIL, TAC1, TBC1D4, TCN1, TFF1, TFF3, TFPI2, THBD,
THBS1, TICAM1, TIMM9, TMEM231, TMOD1, TNFAIP3, TNFSF10, TNIK, TRIM22, TSPYL5, TTC19, UBE2L6, VAMP5, VAPB, VCAN, VEGFC, VIM, VWA5A, WIPI1, WT1

Down-regulated or lower (245):
COLEC12, AKR1C1, TBL1X, ITM2B, CP, TPSB2, PDCD6, SOWAHC, GLTP, NFATC3, ABCA2, SELENOP, NOTCH2NLA, CDA, SCRG1, YBX3, MYCBP, RAMP1, SPINK1, TENT5A, CFD, SKP2, HEATR1, MMP2, CPS1,
OLFM1, SLC6A8, CASP10, WFDC1, CD99, IPO13, NDNF, LAMA5, BEX1, GOLGA8A, OGT, TMSB15A, HIRA, HACD3, GSTA1, LIMCH1, HILPDA, CKB, IGFBP6, HMGB3, KIF14, MFAP4, HK2, ZNF160, PLA2G2A,
TYMS, CYB5R3, ELN, WASL, PNN, VCL, RCAN2, BHMT2, CDK5RAP3, MAGEA3, WSB1, PDGFRB, PSD3, PCSK6, NIPBL, TPSAB1, SLC37A4, FASN, TMEM106C, PPL, CXCL14, HNRNPL, GAS2L1, CCL13, COMP,
AKR1C2, EFHD1, SULT2A1, COXFA4L2, PAPSS1, MAGEB2, ENPP2, INSR, IMPA2, IGFBP5, ACD, RBPJ, CEACAM6, PGAM1, ADD1, ZNF395, HIC2, PERP, KRT16, FST, CRLF1, CPE, RASL12, SPRR3, SERPINB5,
CBX6, MID1, NUSAP1, ANGPTL2, FXYD1, CCNG2, CYP26B1, IGF2BP3, SNX11, SLC6A3, PAX6, TTR, C4BPA, SRSF1, NDRG1, ADIRF, LUC7L3, SYT1, DPYSL2, SPRR1A, PPFIA1, COL6A2, CHKA, KRT17, PON3,
KRT6A, EZR, SERPINA5, MTSS1, GLO1, DKK1, S100A2, SPRR2B, NUTF2, PRDX2, MTCL1, CGA, TIMP3, ESPL1, PAXIP1, DSP, PLEKHM1, POLR2J2, MAP7, PRR11, ARHGAP29, DCLK1, RBBP4, GLUL, AURKA,
SLC16A6, GRK2, PCGF3, GAPDH, ATP5ME, C4BPB, TFPI, SLBP, SFTPB, MAEA, RHOBTB3, FBLN1, RNASE1, ID2, SLC38A1, CAMKK2, CPT1A, PLEC, LPCAT1, HAUS2, IGHMBP2, CLEC3B, NR2F1, CLEC2B, NSD2,
HOPX, IGFBP1, CLU, SCGN, ANXA10, FGFR3, RXRA, SDC2, SREBF1, HMGB1, SFN, ALDH3A2, ZDHHC11, COL5A2, AKR1C3, FAM3C, OTUB1, CYP2C8, SCD, TPD52, RACGAP1, CBX1, CASP2, CDKN2A, PNISR,
FBLN2, ZNF721, EFR3A, AP3S1, COL6A1, CALD1, PTMA, FOXF2, TXNIP, ACKR3, DDAH1, STK39, CTBP2, KLF13, DAAM2, BRD2, ADCY9, TIMELESS, AEBP1, TENT4A, DHFR, ETS1, STT3A, TMEM259, SLC29A1,
TCF4, F13A1, SPINK2, HOXC6, CTTN, SLC75A1, PHF10, FBXW12, SPRR1B, SUZ12, SNX7, EIF4G1, NBPF10, FRZB, RBX1, EIF2S3, CERK, MEST, GNA11, PAX5
